Gene list: DPF2
Organism: Homo sapiens
Source: Harmonizome dataset CM4AI KOLF21J CRISPRi Gene Perturbation Atlas
Set type: gene perturbation
Association: gene-gene perturbation associations by differential expression of gene A following perturbation of gene B
Measurement: gene expression by RNA-seq
D4, zinc and double PHD fingers family 2. The protein encoded by this gene is a member of the d4 domain family, characterized by a zinc finger-like structural motif. This protein functions as a transcription factor which is necessary for the apoptotic response following deprivation of survival factors. It likely serves a regulatory role in rapid hematopoietic cell growth and turnover. This gene is considered a candidate gene for multiple endocrine neoplasia type I, an inherited cancer syndrome involving multiple parathyroid, enteropancreatic, and pituitary tumors. [provided by RefSeq, Jul 2008] (NCBI Entrez Gene Database, 5977)

Increased expression (274):
MUSTN1, IGIP, PFN4, TMPRSS4, HSD11B1, VSNL1, SPATA22, ALOX5AP, FLT3LG, OR1L8, GABRR1, SH2D6, SLC16A8, SPINT4, NDST4, PABPC1L2A, MB, CXorf58, LY86, TRARG1, PCDHA3, PDE7B, SKOR1, CHRNG, LRRTM2,
IL5RA, TBX15, PROB1, NCF1, GNLY, KLRK1, IL22RA1, NCF4, PLIN1, MAGEA3, DCAF4L1, MILR1, PCDHB8, PTH2, PAX3, SPINK13, SETSIP, PRDM16, RASSF6, VCX, ASGR2, KLLN, CHRNB2, ITIH2, HIC1,
ADCYAP1, S100A1, GMNC, FOLR3, ADH1A, C19orf67, MAGED4, TAL2, TNIP3, LYZL6, ADGB, TMEM217, SLC28A2, ZNF467, SPAG8, CHRND, CATSPERH, MCHR1, ZNF525, CLDN14, PNLIPRP1, SPRY1, MGAT4C, COXFA4L2, OR51B2,
TRIM31, TSPAN8, PTH1R, GOLGA6L7, DERPC, PRR20G, CIMAP1B, C17orf113, LOC122526780, SMIM31, ELOA2, RTL5, AJM1, LARGE1, TMEM275, GPR37L1, LY6H, THPO, CCDC17, KLHL31, RLBP1, EFHB, BPIFA2, LBHD1, HBA2,
NRN1, EQTN, SLPI, MSX2, NHLRC1, GCSAM, SMTNL1, GATA4, ASIC4, PABPC1L2B, IL1R2, RGS21, CDKN2A, KCNT1, TLR8, KEAP1, C1RL, CRYBB3, LHFPL4, RPS6KB1, CLEC4G, CBX4, ALDH3B2, AGXT2, KCNN4,
TEKT2, CHI3L2, KISS1, EFCAB9, EDN1, RORC, PLA2G4D, ALAS2, APOH, SPTBN5, LRRC43, CCL25, RSAD2, HBE1, CNTF, TCEA3, CNGB3, THBD, KLK7, BCL2L15, SLC25A31, LMAN1L, POU4F1, PLA2G2A, KCNA2,
KCNA5, KCNA7, CPN2, CLEC18A, TMEM255A, SOSTDC1, ZIM2, SPATA9, SPEF1, SULT1E1, TAPBPL, OR52N2, ANKRD55, ACSBG2, AGAP2, VWF, PRH2, TMEM31, GALNTL5, IRX1, DEFB134, AMELX, GPBAR1, SLC51B, NR2F2,
NRSN1, GRAPL, PARP15, MEIG1, FXYD4, IFNK, FRMPD2, MMP13, LPA, IRX4, MS4A6A, POTEE, MC5R, STMND1, RTN4RL1, CHRM4, POTEI, TMEM158, NPTX1, RAD21L1, B3GALT2, PPM1H, AHNAK2, ZDHHC11B, TACR1,
CDKN1A, LRRC4C, GLIPR1L1, CASKIN1, C12orf57, GASK1A, PRDX6, RTL8B, FHIT, MYL3, SLC52A1, NOL11, TFG, TNFRSF11A, ACTL8, FGF2, ZNF614, ZNF749, FAXC, ZNF300, HSPE1, NFIA, KREMEN2, MYO15B, LMO3,
HSPA2, FNDC3B, TGFBR2, PATL1, RPL12, FOXO1, ERP29, OXLD1, PDK3, IRF7, RAD17, TSPAN3, RYR1, SLIT2, NKTR, STXBP6, MAP7D1, CDC42SE2, CNIH4, RMP24, KLHL4, GOLGA4, TSPAN5, SOBP, PODXL2,
RNF217, SLC26A8, FAM234B, CTDSPL2, PZP, ZNF76, PLK4, CHP2, GID8, ATF7IP, FASTKD3, MYO9A, PDXDC1, INCENP, RORB, RGL1, CTTNBP2, FAM53A, KAT7, CDH13, PPM1L, SOD3, LIF, ECHDC1

Decreased expression (140):
TIFA, PTDSS1, S1PR3, RAP1A, CEACAM1, QRICH2, SLC7A14, GMDS, KCNJ14, PHKA1, ABCA12, EMP2, TIGD2, SAP25, MMS22L, PDE6A, ADAMTS4, DPF2, TPM1, FGFR3, RBP2, MAPT, SORBS2, FBXL14, PYM1,
NBPF20, ISYNA1, SPATA20, CD24, CNGA4, CD72, PCSK1N, NRL, EDEM2, LRRIQ4, AVP, LGALS9, GCSH, GPRC5A, TGM2, PLCZ1, MMP19, GGN, TMEM215, GTSF1, PSPN, PTPRB, MYL11, SMIM38, GPR75,
ZNF285, LPIN3, SLC2A5, SLC46A2, KCNJ2, STX11, C6orf58, SUSD2, CCDC83, SEZ6L, ABCA13, LRRK2, AQP4, TMEM102, PLSCR2, SLC28A1, TUBA1B, MYADML2, EFCAB3, GOLGA8H, ARGFX, RAD9B, SUN3, PDZD7, TRIM27,
PTBP1, ROCK2, PNKP, TMEM45A, SLC35F2, TAF6, TMEM115, BRD2, CCS, IFT52, ZNF311, ZNF280C, RNF25, UBXN2A, RBAK, PRRG4, RADX, ZNF34, PAQR8, ZMIZ1, ARL13B, ZNF551, CC2D1B, SCYL1, RBM46,
SELENOK, UBE2S, ARPIN, CCDC88A, PABPC1L, C8orf34, CFDP1, ACSM3, SLC5A10, SLC2A1, ECEL1, NACAD, EIF4G2, MROH7, MYCN, DCTN2, IMMP1L, EXOSC9, CDK3, LAMA3, AZIN1, HIRA, IQCB1, SFXN5, PTOV1,
SNRNP25, CDO1, MTFR1, PTPN2, VOPP1, RAP2A, FAM32A, MRPL39, CA5B, TAGLN2, MPHOSPH6, TBCB, HNRNPA0, FLCN, COX18
